Gene set: LJI308_NCI-H23
Species: Homo sapiens
Database: Harmonizome dataset Tahoe Therapeutics Tahoe 100M Perturbation Atlas
Description: LJI308 perturbation in NCI-H23 cell line (Tahoe Therapeutics)
Set type: drug perturbation
Association: gene-drug perturbation associations by differential expression of gene following drug perturbation
Measurement: gene expression by RNA-seq

Increased expression (100):
SCD, MCL1, IFI6, RPS3, VIM, HNRNPA2B1, RPS12, HLA-B, RPL37A, KTN1, HERC4, NPM1, HSP90AB1, RPL37, COPA, SET, VCL, GFPT1, INTS6, CALR, XPOT, EIF2AK2, EIF4G3, RPL4, ERC1,
PARP14, AEBP2, PRELID2, HSPA9, SEC31A, RPS17, RPS8, TPT1, RPS27, HSPA5, PCBP2, GBE1, RPL27, CAMTA1, RBM39, CANX, USP34, DNAJC5, UBC, ARIH1, AHNAK, ANKRD11, LOC102724023, RAD51B, RPL31,
HLA-A, ITPR2, FBXO11, MORF4L2, NAP1L1, PPP1R15A, NFE2L1, ADAR, MARS1, MYL6, GNB1, IARS1, MTHFD1L, TPM3, ENO1, UBE2H, HYOU1, PYGL, RPL11, UBR4, SFTPA2, ZNF207, HDGF, EIF1, FTL,
PPP6R3, PTP4A2, MYH9, WSB1, DDIT3, HLA-E, FDPS, HDAC8, RPS19, AKAP9, RNF213, HMGCS1, SSR1, SQSTM1, WWOX, APLP2, BRD2, DSPP, RPL26, RPS13, GOLGB1, CARS1, PGM3, RPL3, RACK1

Decreased expression (100):
- TFPI2 (tissue factor pathway inhibitor 2)
- GAPDH (glyceraldehyde-3-phosphate dehydrogenase)
- TXNRD1 (thioredoxin reductase 1)
- TRIO (trio Rho guanine nucleotide exchange factor)
- IGF2BP3 (insulin like growth factor 2 mRNA binding protein 3)
- SYNE2 (spectrin repeat containing nuclear envelope protein 2)
- PHIP (PHIP subunit of CUL4-Ring ligase complex)
- PFN1 (profilin 1)
- YBX3 (Y-box binding protein 3)
- MYL12B (myosin light chain 12B)
- TM4SF1 (transmembrane 4 L six family member 1)
- MARCHF4 (membrane associated ring-CH-type finger 4)
- CALM2 (calmodulin 2)
- KPNA4 (karyopherin subunit alpha 4)
- PITPNC1 (phosphatidylinositol transfer protein cytoplasmic 1)
- SLC4A7 (solute carrier family 4 member 7)
- RPS21 (ribosomal protein S21)
- SIPA1L1 (signal induced proliferation associated 1 like 1)
- SMC4 (structural maintenance of chromosomes 4)
- SMCHD1 (structural maintenance of chromosomes flexible hinge domain containing 1)
- ANO6 (anoctamin 6)
- GPHN (gephyrin)
- RRM2 (ribonucleotide reductase regulatory subunit M2)
- MATR3 (matrin 3)
- RPS15 (ribosomal protein S15)
- RPL8 (ribosomal protein L8)
- NIPBL (NIPBL cohesin loading factor)
- ITGA2 (integrin subunit alpha 2)
- HSP90AA1 (heat shock protein 90 alpha family class A member 1)
- PDE4D (phosphodiesterase 4D)
- RUSC2 (RUN and SH3 domain containing 2)
- CBX3 (chromobox 3)
- LUC7L3 (LUC7 like 3 pre-mRNA splicing factor)
- NHS (NHS actin remodeling regulator)
- PCNX1 (pecanex 1)
- SCAF11 (SR-related CTD associated factor 11)
- MKI67 (marker of proliferation Ki-67)
- PABPC1 (poly(A) binding protein cytoplasmic 1)
- CENPF (centromere protein F)
- MAP3K2 (mitogen-activated protein kinase kinase kinase 2)
- ANKRD12 (ankyrin repeat domain 12)
- BMAL2 (basic helix-loop-helix ARNT like 2)
- EGR1 (early growth response 1)
- SPRED2 (sprouty related EVH1 domain containing 2)
- DIAPH3 (diaphanous related formin 3)
- HSPH1 (heat shock protein family H (Hsp110) member 1)
- ATP5F1B (ATP synthase F1 subunit beta)
- RPLP1 (ribosomal protein lateral stalk subunit P1)
- HSPD1 (heat shock protein family D (Hsp60) member 1)
- CMSS1 (cms1 ribosomal small subunit homolog)
- BRWD3 (bromodomain and WD repeat domain containing 3)
- GLO1 (glyoxalase I)
- RASAL2 (RAS protein activator like 2)
- PRRC2C (proline rich coiled-coil 2C)
- RPL32 (ribosomal protein L32)
- SEPTIN7 (septin 7)
- RTN4 (reticulon 4)
- BASP1 (brain abundant membrane attached signal protein 1)
- FUS (FUS DNA/RNA binding protein)
- EML4 (EMAP like 4)
- ATP11A (ATPase phospholipid transporting 11A)
- ARID2 (AT-rich interaction domain 2)
- ANKRD28 (ankyrin repeat domain 28)
- ETS1 (ETS proto-oncogene 1, transcription factor)
- IGF1R (insulin like growth factor 1 receptor)
- IGF2 (insulin like growth factor 2)
- PRKDC (protein kinase, DNA-activated, catalytic subunit)
- MTPN (myotrophin)
- SRGAP1 (SLIT-ROBO Rho GTPase activating protein 1)
- MT1X (metallothionein 1X)
- PHLDA1 (pleckstrin homology like domain family A member 1)
- ACTN1 (actinin alpha 1)
- DDX5 (DEAD-box helicase 5)
- ABI2 (abl interactor 2)
- AKAP12 (A-kinase anchoring protein 12)
- KLF6 (KLF transcription factor 6)
- SRRM1 (serine and arginine repetitive matrix 1)
- SBF2 (SET binding factor 2)
- PALS2 (protein associated with LIN7 2, MAGUK p55 family member)
- SINHCAF (SIN3-HDAC complex associated factor)
- TFPI (tissue factor pathway inhibitor)
- TRPC4AP (transient receptor potential cation channel subfamily C member 4 associated protein)
- MIS18BP1 (MIS18 binding protein 1)
- CSGALNACT1 (chondroitin sulfate N-acetylgalactosaminyltransferase 1)
- CCT6A (chaperonin containing TCP1 subunit 6A)
- KMT2A (lysine methyltransferase 2A)
- GRAMD1B (GRAM domain containing 1B)
- SLC25A36 (solute carrier family 25 member 36)
- STC1 (stanniocalcin 1)
- XPO1 (exportin 1)
- RICTOR (RPTOR independent companion of MTOR complex 2)
- CCT4 (chaperonin containing TCP1 subunit 4)
- CBL (Cbl proto-oncogene)
- WBP11 (WW domain binding protein 11)
- SGO2 (shugoshin 2)
- TFDP2 (transcription factor Dp-2)
- IGF2BP1 (insulin like growth factor 2 mRNA binding protein 1)
- CHD1 (chromodomain helicase DNA binding protein 1)
- CAPZA1 (capping actin protein of muscle Z-line subunit alpha 1)
- PPFIA1 (PPFI scaffold protein A1)
